Set: CPC006 HCC515 24H-ro 28-1675 ?-160.0
Species: Homo sapiens
Database: Enrichr library LINCS L1000 Chem Pert
Set type: genes differentially expressed after treatment with a drug or compound
Resource: https://clue.io/

Up-regulated or higher (87):
- ACTG1 (actin gamma 1)
- ADCY2 (adenylate cyclase 2)
- AKR1C2 (aldo-keto reductase family 1 member C2)
- ANP32A (acidic nuclear phosphoprotein 32 family member A)
- ARHGEF3 (Rho guanine nucleotide exchange factor 3)
- ARID5A (AT-rich interaction domain 5A)
- ASCL1 (achaete-scute family bHLH transcription factor 1)
- ASRGL1 (asparaginase and isoaspartyl peptidase 1)
- ATP2B1 (ATPase plasma membrane Ca2+ transporting 1)
- BIRC3 (baculoviral IAP repeat containing 3)
- C11ORF48
- C2CD5 (C2 calcium dependent domain containing 5)
- C6orf120 (chromosome 6 open reading frame 120)
- CAV2 (caveolin 2)
- CBLL1 (Cbl proto-oncogene like 1)
- CCL25 (C-C motif chemokine ligand 25)
- CCR3 (C-C motif chemokine receptor 3)
- CDH3 (cadherin 3)
- CDHR1 (cadherin related family member 1)
- CHRNA9 (cholinergic receptor nicotinic alpha 9 subunit)
- COBL (cordon-bleu WH2 repeat protein)
- COL1A1 (collagen type I alpha 1 chain)
- COL8A2 (collagen type VIII alpha 2 chain)
- CPA4 (carboxypeptidase A4)
- CROCC (ciliary rootlet coiled-coil, rootletin)
- CRTAP (cartilage associated protein)
- CT62 (cancer/testis associated 62)
- CTF1 (cardiotrophin 1)
- CYP2W1 (cytochrome P450 family 2 subfamily W member 1)
- CZIB (CXXC motif containing zinc binding protein)
- DCAF10 (DDB1 and CUL4 associated factor 10)
- DCTD (dCMP deaminase)
- DGKZ (diacylglycerol kinase zeta)
- DICER1 (dicer 1, ribonuclease III)
- DNAH9 (dynein axonemal heavy chain 9)
- DNMT3L (DNA methyltransferase 3 like)
- DRD2 (dopamine receptor D2)
- DSE (dermatan sulfate epimerase)
- DST (dystonin)
- EDEM3 (ER degradation enhancing alpha-mannosidase like protein 3)
- EEF1D (eukaryotic translation elongation factor 1 delta)
- EI24 (EI24 autophagy associated transmembrane protein)
- EIF1AY (eukaryotic translation initiation factor 1A Y-linked)
- EPN2 (epsin 2)
- ERLIN1 (ER lipid raft associated 1)
- EZH1 (enhancer of zeste 1 polycomb repressive complex 2 subunit)
- FBXL12 (F-box and leucine rich repeat protein 12)
- FGD1 (FYVE, RhoGEF and PH domain containing 1)
- FNDC3A (fibronectin type III domain containing 3A)
- GFI1 (growth factor independent 1 transcriptional repressor)
- GLUL (glutamate-ammonia ligase)
- GORASP2 (golgi reassembly stacking protein 2)
- GPC1 (glypican 1)
- GRID2 (glutamate ionotropic receptor delta type subunit 2)
- GTSE1 (G2 and S-phase expressed 1)
- H4C1 (H4 clustered histone 1)
- HFE (homeostatic iron regulator)
- HIGD2A (HIG1 hypoxia inducible domain family member 2A)
- HLF (HLF transcription factor, PAR bZIP family member)
- HPRT1 (hypoxanthine phosphoribosyltransferase 1)
- HS2ST1 (heparan sulfate 2-O-sulfotransferase 1)
- HSD17B11 (hydroxysteroid 17-beta dehydrogenase 11)
- JUN (Jun proto-oncogene, AP-1 transcription factor subunit)
- KCNMA1 (potassium calcium-activated channel subfamily M alpha 1)
- KIAA0753 (KIAA0753)
- MAIP1 (matrix AAA peptidase interacting protein 1)
- NXT1 (nuclear transport factor 2 like export factor 1)
- PCK2 (phosphoenolpyruvate carboxykinase 2, mitochondrial)
- PHKB (phosphorylase kinase regulatory subunit beta)
- PKP3 (plakophilin 3)
- POLD4 (DNA polymerase delta 4, accessory subunit)
- POLE2 (DNA polymerase epsilon 2, accessory subunit)
- PPARG (peroxisome proliferator activated receptor gamma)
- PRKAG2 (protein kinase AMP-activated non-catalytic subunit gamma 2)
- PTK2B (protein tyrosine kinase 2 beta)
- PWP1 (PWP1 homolog, endonuclein)
- PYGL (glycogen phosphorylase L)
- RRP8 (ribosomal RNA processing 8)
- SDHAF3 (succinate dehydrogenase complex assembly factor 3)
- SKP1 (S-phase kinase associated protein 1)
- SYK (spleen associated tyrosine kinase)
- THAP11 (THAP domain containing 11)
- TPM1 (tropomyosin 1)
- TRIM13 (tripartite motif containing 13)
- VWA7 (von Willebrand factor A domain containing 7)
- ZNF287 (zinc finger protein 287)
- ZNF329 (zinc finger protein 329)

Down-regulated or lower (187):
SLC1A1, TRAPPC6A, MACF1, H2AC6, ATP5MJ, DCAKD, AKT1, ARHGAP26, LHCGR, ATP6V1D, ACTB, SPAG7, ALPL, CLTC, INHBE, COL16A1, LAMB4, BRAP, CLEC5A, ATP2A3, GALR1, GUCY1A2, COX7C, CEP135, BTBD7,
AURKA, AMD1, RAP1GDS1, GPX7, CNOT4, KIFBP, FBXW4P1, CLTCL1, EGFR, C8A, TFAP2A, FOLH1, ADCY1, BCAR3, PEX11A, NRIP3, IKBKE, COX5A, FXYD3, COMMD8, ALX3, IQGAP1, ANKRD46, PTPRC, CADM4,
BMAL1, LSR, CLTB, GAS7, SACK1E, GM2A, EID1, ADRB2, BRD3OS, CCDC81, CALR, IGF1R, KNG1, CHRNA4, AKTIP, HUNK, PUF60, PTK2, COX5B, CRK, CLU, H2AC4, RPL39L, CES3, PRKACA,
COL11A1, KLHL22, ANO10, CREBBP, LDAH, ADAMTS9, TRAPPC13, EED, DUSP7, C1orf21, DNAJC1, ASGR1, PSMG1, CPA2, CBX8, PDIA6, SATB1, GTF2E2, MPP3, DBI, ATP8B4, GLRX, MBTPS1, APMAP, GPR161,
DBR1, ALOX12B, GYG2, RAB31, CDC14B, HPCA, HOXC4, MIA2, MYDGF, ARMH3, STAT5B, CAPRIN1, ANKRD12, CDC42EP3, GPM6A, ALOX5, DYNC1H1, RAB5IF, KIF14, CD164, CDC16, CACNG1, IFFO1, CASK, COX6A1,
ASCL1, TUBB6, SMNDC1, TGFBR2, CTRL, ABHD5, ZNF862, CNOT2, ADGRE3, DUSP3, POP4, ADAM5, PAFAH1B1, HUS1, B3GNT3, CDKL3, CYP2C9, GABBR1, PSMD10, IFT81, DNAH6, CRYBB1, XBP1, APPBP2, LRRC41,
BCL2, CDKN2D, BCL6, GNS, ZNF10, ARL1, JMJD6, ARAP3, COL10A1, ALOX12, CETP, CR2, EIF4EBP1, TRAM2, AMH, CXCL1, ITIH4, AOX1, API5, EHD2, NFX1, CPNE6, ACTR5, CRISP3, BZW1,
AGGF1, ALAD, GABRG2, IDH3G, DEGS1, ADGRA2, DDX5, IARS2, BCL2L10, CPOX, CAPNS1, KCNJ16
